Set: AB-64-HD87_0.01uM
Species: Homo sapiens
Database: Harmonizome dataset NIBR DRUG-seq U2OS MoA Box Gene Expression Profiles
Description: Dose=0.01uM (Novartis)
Set type: drug perturbation
Association: gene-drug perturbation associations by differential expression of gene following drug perturbation
Measurement: gene expression by RNA-seq

Increased expression (3):
IL2RG, RRP9, LCE1E

Decreased expression (1):
- HTATIP2 (HIV-1 Tat interactive protein 2)
